# psoriasis DOID-8893 human GSE14905 sample 754

Organism: Homo sapiens
Source: Enrichr library Disease Perturbations from GEO
Set type: genes differentially expressed in disease samples or models against controls
Resource: http://www.ncbi.nlm.nih.gov/geo/

Up-regulated or higher (278):
ADAM1A, ZCRB1, LANCL1, SERPINB3, LOC90784, LOC100190986, MMP3, OCA2, GPR15LG, HBB, DCT, KANSL1-AS1, LOC642236, CLUHP3, HLA-DRB4, TAF12, KRTAP3-2, THUMPD3-AS1, IGFL2, SLURP1, LINC00537, KIAA0232, PLIN4, MBNL2, OVOS2P,
CRIP1, FHL5, ORMDL1, FAM224B, ZNF880, FBXO9, SLC16A10, HBG2, PCOTH, KRTAP19-1, MAVS, NAT1, DORIP1, CCL14, FGFR3, KRTAP4-3, CHAC2, KIF28P, METTL3, KRT6A, CEP72, PTGFR, PDE8B, CCBE1, MIR205HG,
APOBEC3B, GDA, GIMAP6, RPS4Y1, CD46, FMO3, CAPN3, PLTP, CILP, LOC100131993, NUDT3, RAB3D, PLPPR4, LOC100128361, LYZ, PLN, S100A9, ZC3HAV1, LOC644656, GOLGA8B, TPPP3, POMZP3, KRTAP1-3, TNMD, LOC100507263,
MAF, ERAP2, CXCL14, LOC100288152, CXCL10, PLGLB1, HYAL1, SLC44A5, EIF3C, PODXL, YTHDF3, LOC100287497, ZWINT, RBM14-RBM4, GPRIN2, EIF1AY, LOC100506395, KRTAP17-1, SPRR2B, ZNF662, FLG2, LEP, FEN1, GALNT15, SRSF11,
CERK, HBD, MIRLET7D, SLC14A1, LOC149401, CENPT, TRAM2, RAPGEF4, LOC389834, P2RX1, FRG1BP, FCHSD1, FAM217B, TPR, KRTAP4-8, ILF3-DT, CNTN3, LCE1B, LAMB4, SP8, MIR210HG, SETP4, RPTN, HBA1, S100A3,
DHFR, GALNT6, KRTAP9-3, H4C3, INA, HYMAI, RPS26, ZNF302, KLF13, BMP4, IVL, ANKRD33B, VSIG4, KRTAP19-3, CNTNAP3, TSLIG3A, NEURL1B, CENPU, LOC728730, LOC100510649, LOC100506606, HCG26, PPP1R14A, LOC100507273, KRTAP10-11,
PCDHB16, RSRP1, COX20, KRTAP4-5, KRT75, NPR3, PDK3, RIMS3, PLXNC1, CENPK, WSB1, DOK4, DEFB4A, SYNE3, S100A7, DNM3OS, LOC100507620, EEF2K, KRTAP3-3, STK26, PPBP, ZNF652, TNFRSF19, MIR30C2, SWSAP1,
SH3D19, GIMAP7, NOS1, ABCD3, KRTAP4-4, C6orf132, KRTAP4-6, SLC47A2, NUDT21, STIMATE, NEXN, KRTAP4-1, MIR214, AMY1A, SNORD104, RNASE7, CDKN3, ACTC1, LOC100288939, PRSS3, UEVLD, NRTN, EPPK1, LOC100286909, SLIRP,
RAD51AP1, AMY2B, KRTAP4-7, SPCS2, SUPT16H, HORMAD1, FBXO45, CIRBP, KRTAP4-12, SLFN5, KRTAP10-12, LOC100506501, C6orf62, CYB561D1, CDC50A, TRIM25, C19orf33, LMOD1, LYG2, LCE3D, PLAAT1, ZP3, TRIM66, PCSK2, KRTAP3-1,
LOC100505656, KLHL36, LOC220729, ATP6V1C2, RC3H1, SERPINB4, HLA-DPA1, LOC100507376, FLJ38717, LINC00592, BPY2, LOC100134445, KRTAP9-8, GOLGA8A, RBM26-AS1, TMEM267, DYNLRB2, DKK1, RERGL, REEP1, LOC100131015, LOC100506713, LCE2B, KRTAP1-5, TSPOAP1,
LEPR, LOC439911, GLIDR, CENPS, UBE2T, L3HYPDH, SPRR2G, C14orf132, KRTAP8-1, SCARNA15, CLNS1A, KRTAP1-1, SKIC3, LINC01355, SYNPO2, PSMA3-AS1, MBNL1-AS1, LOC202025, KRTAP4-9, KRTAP9-4, ID2B, CRLF1, KRTAP2-2, GMPR, S100A8,
COMP, LMAN1, KRT34

Down-regulated or lower (321):
CA2, SLC20A1, PHF13, NNMT, IER3, FLJ41455, ADRB2, EPHA2, UGT1A10, IGFBP3, TMEM176A, H2BC4, NTAQ1, STC1, CXCR4, SPRY2, LGALS3BP, CHAD, ACSS2, FABP4, SFRP4, SMAD5-AS1, GABRP, CYP1A1, KCNK5,
RNF111, DCD, MCL1, ARHGEF34P, HMGCS1, TNNC1, LOC653602, IGK, SNORA72, INSIG1, HSD3B1, TSIX, VMP1, BHLHE40, CYTIP, PSG7, BTC, THBD, MGC24103, LMAN2L, TF, SOCS3, CA4, AADAC, CDKN1B,
GEM, ITPKC, FOSB, TNN, PCDH8, HLA-DRB3, FOSL1, DKFZP586B0319, VCAM1, ZNF415, ZFP36, IGHG2, REL, HLA-DQB2, PIM3, H2BC21, THRSP, PC, EGR1, SDR9C7, OGN, SGCA, MYC, TPST1, NR1D1,
ATF3, ANP32A-IT1, LOC389831, NRARP, MUC7, PSPH, NFIL3, MSMO1, G0S2, PFKFB3, CYP4F8, RNF43, DAZ3, IGLC7, ZNF300P1, CRISP3, PCOLCE, SELE, IER2, GMNN, CCNL1, DNAJB9, RPS16P5, PIP, CCT6A3P,
NFKBIA, LPL, CCL20, AQP9, MXRA5, PPP1R15A, COL1A1, SCN4B, RBP7, NR4A1, SCGB1D2, FADS1, CBLN2, KCNJ12, F2RL1, TLCD4, CHI3L1, ITPRIP, TPRG1, KRT79, GPR183, SLC39A7, LOC100506090, CCDC80, UAP1,
PSAPL1, COL6A5, KRT77, CH25H, H2BC5, APOC1, IGDCC4, SAMD8, FCN3, GZMA, CD83, VEGFC, NPTN-IT1, PTGDS, KCNS3, CEMIP2, MLLT3, LRRC70, APOLD1, DEPP1, RGS2, LOC100510692, BTG2, LOC100506312, SNAPC1,
FOS, HES1, ADORA2B, LOC100506076, PTBP2, DUSP2, HSD11B1, NID2, RASSF9, UGCG, CSRNP1, EFNA1, CST7, ELOVL6, CPZ, CIDEA, CD69, SRPX, H2BC9, HBEGF, VIT, H2BC6, H2AC8, DUSP1, PPM1D,
ENC1, H2BC8, PDE4B, AVPI1, COL6A6, STARD4, VEGFA, S100P, NUTM2B-AS1, DDIT4, SLC2A14, JUN, SNORD114-3, DUSP10, H2AC19, LNX2, TIPARP, BCL10, ZNF256, NFKBIE, LOC100133660, ARSF, SLC25A25, PER1, GPR146,
ETHE1, RGPD2, C7, CISH, SPX, SCARNA17, RGS1, HAO2, H2AC6, KLHL24, ZNF542P, PSORS1C2, GLDC, IL32, GREM1, ETS2, SERPINB12, MAFF, KIAA1659, CA3, H2BC7, NR4A2, SLC25A33, LOC100506828, GADD45G,
SPON1, FBXW4P1, LOC728061, FGL2, CPA3, ANXA1, PTGS2, PELI2, ZNF217, DDIT3, TBCK, GADD45B, EED, SOX17, WNT11, CCL2, NAMPT, SH3RF1, MMP7, ANXA9, ELOVL3, RASD1, PIRT, TICAM1, TCIM,
PHYHIP, COXFA4L3, PXDN, FLT1, AREG, PM20D1, DTX2, ERRFI1, ADAMTS1, PMAIP1, SCGB2A2, S1PR1, LOC389765, GZMK, GXYLT2, SOX7, GZMH, IL6, SIK1, ADPRM, ADM, CEBPD, UBE2QL1, DDX17, SACK1A,
PROM1, CMA1, ARL15, FZD10, H1-2, ZNF14, ARL4A, IL38, SAA2, PLAU, TPST2, LOC100128416, MIR663AHG, IL1R2, DUSP5, H2BC10, SMAD7, IL15RA, MAP1LC3C, TNFAIP3, NTF3, ATP6V0A4, TMEM131L, LOC100288985, PELI1,
TET1, SLC2A3, ZNF750, HCAR3, PLEKHG1, UBALD2, ADIPOQ, HHATL, C3, STK17B, RPA4, LTF, JUNB, ZG16B, BACH2, MOGAT1, SESN1, CCN1, HMCN1, ZBTB48, ZNF667

Study: GSE14905
